CPC009 PC3 24H-BRD-K55127335-10.0
Homo sapiens, Enrichr library LINCS L1000 Chem Pert

Set type: genes differentially expressed after treatment with a drug or compound
Resource: https://clue.io/

Up-regulated or higher (51):
- ADCYAP1 (adenylate cyclase activating polypeptide 1)
- ADH5 (alcohol dehydrogenase 5 (class III), chi polypeptide)
- AQP1 (aquaporin 1 (Colton blood group))
- ARID1A (AT-rich interaction domain 1A)
- ASMTL (acetylserotonin O-methyltransferase like)
- ATOSB (atos homolog B)
- ATP2A3 (ATPase sarcoplasmic/endoplasmic reticulum Ca2+ transporting 3)
- BRAP (BRCA1 associated protein)
- C1QB (complement C1q B chain)
- CERS4 (ceramide synthase 4)
- CHD7 (chromodomain helicase DNA binding protein 7)
- CLCNKB (chloride voltage-gated channel Kb)
- CLDN7 (claudin 7)
- CTRB2 (chymotrypsinogen B2)
- DLG3 (discs large MAGUK scaffold protein 3)
- EHD1 (EH domain containing 1)
- EMC7 (ER membrane protein complex subunit 7)
- ERG (ETS transcription factor ERG)
- GDI2 (GDP dissociation inhibitor 2)
- GPRASP3 (G protein-coupled receptor associated sorting protein family member 3)
- IDS (iduronate 2-sulfatase)
- IFNA2 (interferon alpha 2)
- ITGA2B (integrin subunit alpha 2b)
- JPT2 (Jupiter microtubule associated homolog 2)
- KIF5B (kinesin family member 5B)
- KRT5 (keratin 5)
- LIMCH1 (LIM and calponin homology domains 1)
- NFX1 (nuclear transcription factor, X-box binding 1)
- OGT (O-linked N-acetylglucosamine (GlcNAc) transferase)
- PDHX (pyruvate dehydrogenase complex component X)
- PHKB (phosphorylase kinase regulatory subunit beta)
- POLR1HASP (POLR1H antisense, pseudogene)
- SGF29 (SAGA complex associated factor 29)
- SHTN1 (shootin 1)
- SMNDC1 (survival motor neuron domain containing 1)
- TAFAZZIN (tafazzin, phospholipid-lysophospholipid transacylase)
- TMT1A (thiol methyltransferase 1A)
- ZNF512B (zinc finger protein 512B)
- ZNF783 (zinc finger protein 783)
- ZNF79 (zinc finger protein 79)
- ZNF839 (zinc finger protein 839)
- ZNF84 (zinc finger protein 84)
- ZNF93 (zinc finger protein 93)
- ZNHIT2 (zinc finger HIT-type containing 2)
- ZNHIT6 (zinc finger HIT-type containing 6)
- ZPBP (zona pellucida binding protein)
- ZRSR2 (zinc finger CCCH-type, RNA binding motif and serine/arginine rich 2)
- ZSCAN12 (zinc finger and SCAN domain containing 12)
- ZSCAN16 (zinc finger and SCAN domain containing 16)
- ZYX (zyxin)
- ZZEF1 (zinc finger ZZ-type and EF-hand domain containing 1)

Down-regulated or lower (31):
- AMD1 (adenosylmethionine decarboxylase 1)
- ANO10 (anoctamin 10)
- BCAR3 (BCAR3 adaptor protein, NSP family member)
- CDK4 (cyclin dependent kinase 4)
- CDKN1A (cyclin dependent kinase inhibitor 1A)
- CES3 (carboxylesterase 3)
- CNOT4 (CCR4-NOT transcription complex subunit 4)
- DLAT (dihydrolipoamide S-acetyltransferase)
- DPM3 (dolichyl-phosphate mannosyltransferase subunit 3, regulatory)
- DUSP3 (dual specificity phosphatase 3)
- EIF4EBP1 (eukaryotic translation initiation factor 4E binding protein 1)
- ELAVL1 (ELAV like RNA binding protein 1)
- EPRS1 (glutamyl-prolyl-tRNA synthetase 1)
- ERBB2 (erb-b2 receptor tyrosine kinase 2)
- FOLH1 (folate hydrolase 1)
- IL22RA1 (interleukin 22 receptor subunit alpha 1)
- LSR (lipolysis stimulated lipoprotein receptor)
- MYDGF (myeloid derived growth factor)
- MYL9 (myosin light chain 9)
- NAV2 (neuron navigator 2)
- NOP14-AS1 (NOP14 antisense RNA 1)
- NSUN6 (NOP2/Sun RNA methyltransferase 6)
- PHC1 (polyhomeotic homolog 1)
- RUVBL1 (RuvB like AAA ATPase 1)
- SPAG7 (sperm associated antigen 7)
- STX4 (syntaxin 4)
- TM9SF3 (transmembrane 9 superfamily member 3)
- YRDC (yrdC N6-threonylcarbamoyltransferase domain containing)
- ZNF821 (zinc finger protein 821)
- ZNF83 (zinc finger protein 83)
- ZNF862 (zinc finger protein 862)
